# GSE165334 3 V 0 DABRAFENIB HUMAN

Organism: Homo sapiens
Source: Enrichr library RummaGEO DrugPerturbations 2025
Set type: genes differentially expressed after treatment with a drug or compound
Resource: https://rummageo.com/

Up-regulated or higher (89):
CAPN12, C1R, COL27A1, CNTNAP1, NFKBIA, PWWP3B, PLP1, THBS1, RYR2, IL7R, VCAN, HAPLN1, METAP2, SP140, AMIGO2, TBC1D10B, GFRA1, POU6F2, NMNAT2, PCDHGA5, ALDH1L2, TGFB2, OGFRL1, GKN1, ID3,
SERPINE2, CENPB, RNF212, ZNF513, C3, VSIG10L2, RSPO3, ZNF620, GOLGA8A, BEST1, RNF32, BACE1, TNFAIP2, POU2F2, SLC3A2, CADM1, WNT5A, COLGALT2, CBLN3, TECRL, PABPC1, DDR2, GABRE, GTF2H2C_2, NRN1,
PRLR, VGLL2, GTF2IRD2B, OLFML2A, NPIPB7, FTH1, ANGPTL7, EFEMP1, DCT, CCDC80, PTGS2, MAGI1, SLC1A3, LMOD2, ANTXR1, PSMB8, HTRA2, SEMA3C, IL6ST, ABCC3, ANXA2, FN1, HTD2, CDK6, SPRY3,
CYP1B1, PDE1C, PAPPA, ZNF436, SCG5, WNT2B, MEF2C, GRIA2, STC2, EDIL3, ZMAT1, VAV2, COXFA4L3, BICC1

Down-regulated or lower (167):
HMGCS1, VPS72, ZNF607, RPS28, HMGB1, RBMXL1, UPF1, PRCC, DLC1, INSIG1, NCAPG, CCT5, ATOX1, TUBB, CALU, CDK1, GHR, KIF20A, ASPM, IGSF6, AGAP9, AREG, FSCN3, RELL2, FGFBP3,
PRC1, SPDYE16, CENPF, GPHRA, FAM133A, PBK, ZC3H15, KIFAP3, MEA1, EGR1, HBEGF, INCENP, RUMY3, KIF4A, OR8D2, PHLDA2, SNU13, WNK4, PSMD2, H1-2, H4C15, HNRNPUL2, TLCD3B, FOCAD, UBE2S,
ATP5F1E, SPRY4, LDLR, NPIPB12, CCNB1, RGPD8, EPS8, MTCH1, CIMIP2A, HMGB2, MYL12A, RTN4, CEP152, PSMD8, TXNIP, MARCHF8, HJURP, RPL23A, GOLGA2, RPS27L, SEC14L2, HSP90AA1, RBM39, CDCP1, CD81,
AMN1, ANLN, HVCN1, FDFT1, MTREX, NUSAP1, MCTS1, CKAP2L, H3-3B, SLC38A1, CKLF, RPL9, CMTM6, NBPF26, ARPC2, AURKA, STMN1, IL24, CDCA8, GPATCH11, HMGN2, ACACB, LILRA5, MT2A, PSMC1,
PGK1, AP1S2, ZNF710, DBF4, CETN3, BET1, GAS2L3, TPX2, LYSET, SLC25A45, KIF2C, PTMA, RAB6A, MRPS18C, TOP2A, ABI3BP, RGS4, SEC24D, ZNG1F, COX7C, TM4SF1, DHTKD1, TKT, SLC20A1, TMEM214,
NAMPT, PPIB, MAP3K3, PPP2R2A, HSPA5, SMC4, TSC22D2, SNAPC1, NUF2, HNRNPR, DYRK3, BUB1, GMPPA, CCNA2, MON1A, MKI67, CSKMT, KPNA2, ATG12, IL31RA, VIM, MARCHF2, NOP9, RPS10, SELENOK,
RUMY2, DLGAP5, DUS3L, STC1, NEK2, NTMT1, KCNK1, POLR2L, RSRC2, VDAC1, FOSL1, RPL41, LDHA, TFPI2, CKAP2, SENP7, ATP5MJ

Study: GSE165334
